MCF7 PF-3845 1ΜM 24H
Homo sapiens, Enrichr library Sciplex Drug Perturbation Signatures 2025

Set type: genes differentially expressed after treatment with a drug or compound
Resource: https://jaspar.elixir.no/

Up-regulated or higher (498):
AAGAB, ABAT, ABHD2, ABL1, ABR, ACACA, ACTG1, ADARB1, ADCY8, ADNP, AFDN, AFF4, ALMS1, AMOTL2, AMZ1, ANK3, ANKRD11, ANP32A, ANP32B, AP1M2, AP3B1, APP, APPBP2, ARFGEF1, ARHGAP21,
ARHGEF3, ARL6IP1, ASAP2, ATF7IP, ATP11C, ATP2B4, ATP5MC2, ATP8B1, ATRX, ATXN7, B4GALT1, BAZ1B, BAZ2B, BCAS1, BCL2, BCL7C, BLTP3A, BPTF, BRWD1, BRWD3, BTBD9, BUD23, CALM1, CAMKMT, CAND1,
CCDC14, CCND1, CCNY, CCT3, CDC73, CDCA4, CDK12, CDV3, CEBPZ, CELSR2, CEP128, CEP192, CHD1L, CHD3, CHD4, CHLSN, CLASP2, CLDN3, COIL, COP1, COPG2, CRABP2, CREBBP, CSDE1, CSTB,
CSTPP1, CTBP2, CXXC5, DAAM1, DCAF7, DDB2, DDX6, DHX36, DNAJC2, DNAJC8, DNASE2, DNMBP, DSG2, DSPP, DSTYK, DTWD1, ECPAS, EEA1, EEF2, EEIG1, EFL1, EIF2AK1, EIF2AK2, EIF2S3, EIF3J,
ELOA, EMCN, ENSA, EP400, EPB41L1, EPB41L5, EPCAM, EPS15, ERCC6L2, ERH, EVL, EXOSC10, FAF1, FAF2, FAM120B, FAR1, FBXL5, FBXO21, FCHO2, FCHSD2, FLNB, FMN1, FNBP4, FOXA1, FUT8,
FZR1, GABPB1, GAN, GAPDH, GAREM1, GATA3, GCC2, GK5, GLG1, GMDS, GMPS, GNA14, GNAQ, GNPNAT1, GOLGA4, GOLGB1, GPC6, GRB2, GREB1, GSE1, H3-3B, HACD2, HADHA, HECTD1, HEXB,
HIVEP3, HLA-A, HLA-E, HLCS, HMGB1, HMGN1, HNRNPU, HOOK2, HSP90AA1, HSP90AB1, HSP90B1, HSPA9, HSPB1, IBTK, IER3, IFT88, IGFBP5, IL13RA1, ILRUN, INTS2, IP6K1, IPO7, IQGAP1, ITPK1, KAT6B,
KCMF1, KCND3, KCNN4, KDELR1, KHDRBS1, KHSRP, KLHL8, KMT2A, KPNA3, KPNA4, KRT18, KRT19, KRT80, KTN1, LARGE1, LARP1, LARP4B, LCOR, LDLRAD3, LDLRAD4, LGALS12, LIMS1, LMAN1, LNX1, LONP2,
LPCAT1, LRIF1, LRSAM1, LSG1, LSM14B, LTBP1, MACF1, MALRD1, MAP3K20, MAPK8, MARCHF6, MARCKS, MAVS, MB21D2, MCCC2, MCM3AP, MDN1, MED12, MED14, MESD, METTL16, METTL2B, MGA, MIPOL1, MKLN1,
MLLT10, MLPH, MLXIP, MON1B, MRPL13, MTDH, MTMR3, MTSS1, MYL12B, MYL6, MYO10, MYO5A, MZT2B, N4BP3, NAA15, NARS2, NAV1, NBAS, NCOA1, NCOA2, NCOA3, NCOR2, NEBL, NECTIN2, NFE2L2,
NKAIN1, NOB1, NOC2L, NONO, NOP56, NOTCH3, NPEPPS, NPM1, NR1D2, NR2F2, NRDE2, NRP1, NSD1, NSMCE2, NUAK1, NUCKS1, OCLN, OLA1, OSBPL1A, OXR1, OXSR1, PABPC1, PANK2, PARD3, PARD6B,
PARP4, PAXBP1, PCBP3, PCDH7, PCM1, PCNX1, PCSK6, PCYT1A, PDIA4, PDPR, PDZD8, PDZRN3, PEBP1, PFKFB3, PFN1, PGR, PHACTR2, PHF20, PHIP, PICALM, PIGT, PIK3C2A, PITPNC1, PLCB1, PLEC,
POGZ, POLA1, POTEF, PPIA, PPIP5K2, PPP1R12A, PPP3CA, PRCC, PRDX1, PRDX4, PREX1, PRKCH, PRKCSH, PRKDC, PRLR, PROSER2, PRR12, PRR14L, PSMA7, PTGES2, PTMA, PTPN1, PTPRA, PTPRE, PTPRU,
PUS7, PXDN, R3HDM2, RAB11FIP1, RAB11FIP3, RAB30, RAB3GAP1, RAB3GAP2, RABGAP1L, RABL6, RACK1, RAD54L2, RANBP17, RANBP2, RARG, RARS1, RARS2, RBBP5, RBM47, RBMX, RBPMS, RC3H1, RCOR1, RFC3, RMND5B,
RNF103-CHMP3, RNF130, RNF150, RNPS1, RO60, RPL10A, RPL15, RPL18, RPL19, RPL26, RPL27A, RPL30, RPL32, RPL35, RPL35A, RPL4, RPL6, RPL7A, RPL7L1, RPS14, RPS2, RPS23, RPS3, RPS8, RRP15,
RSL1D1, RSRC1, RUBCN, S100A11, SASH1, SBNO1, SCAF8, SCARB1, SCD, SCO1, SDK1, SEC13, SEMA3C, SERBP1, SERF2, SET, SGCG, SGMS1, SH3BP5, SH3D19, SIDT1, SIL1, SIPA1L3, SKIL, SLC19A1,
SLC25A24, SLC31A1, SLC38A1, SLC39A6, SMARCA4, SMARCC2, SMARCD1, SMURF2, SOX4, SP3, SPDEF, SPIDR, SPIRE1, SSBP2, SSH2, SSR1, ST3GAL1, ST3GAL2, ST8SIA4, STC2, SUPT16H, SYNE2, SYT12, SZRD1, TANC2,
TAOK1, TASP1, TBC1D16, TBC1D5, TBC1D9, TBC1D9B, TBX2, TCEAL4, TENT2, TET2, THRAP3, TIAM1, TM7SF2, TMEM192, TMEM44, TMEM64, TMEM87A, TOB1, TOP6BL, TPM4, TPR, TPT1, TRIM25, TRIM37, TRIM56,
TSEN54, TTC3, TUBGCP2, TXNRD1, TYW1, UBE2D2, UBE2H, UBL4A, UBQLN1, UBR4, UGDH, USP34, USP37, VAMP8, VIRMA, WAPL, WDPCP, WDR33, WDR45, WDR70, WIPF1, WNK1, WWOX, WWP1, WWP2,
XBP1, XRCC4, XRRA1, XYLT1, YWHAB, YWHAQ, ZC3H8, ZFAND3, ZFP36L2, ZFR, ZFYVE16, ZKSCAN1, ZMYM2, ZMYM4, ZNF148, ZNF217, ZNF43, ZNF675, ZNF714, ZNF791, ZNF83, ZNRF1, ZXDC

Down-regulated or lower (497):
MACROD2, MAP4, TNPO3, STX5, RPL34, ACOD1, DPP8, TESMIN, SDF4, CDK5RAP2, KIF14, LRRFIP1, BMPR2, RAD23B, ZNFX1, KIF24, PRKAG2, RSF1, PPP2R2A, NUP210, GOLPH3, IMMP2L, STRBP, ACLY, CDK13,
CLTB, OGA, UBB, TMTC2, RAPGEF2, HUWE1, SORCS1, CTSD, GAPVD1, MGST1, SENP6, NOS1AP, AREG, ABCA5, XRCC6, APOLD1, ZNF638, RBBP8, UBAP2, AGAP1, MAPK9, SCRN1, ATOSA, DPY19L4, TPX2,
ERGIC3, KCNK1, GSN, DTNBP1, NCAPG2, NBPF11, ATRAID, KIF13A, TMPRSS4, AK1, PHF14, TENM3, XPO5, GLYR1, ATP6V0E1, AKAP1, FANCA, GULP1, TSC22D1, ATG14, ESYT1, RPS21, TAPBP, TANK, DIP2C,
PITPNA, MAU2, GUK1, KIAA1671, RTF2, REEP5, SLC19A2, CAB39, AGR2, MON2, PIBF1, FLOT1, CHD6, PACS2, HGSNAT, USP25, CDKAL1, UBTF, SHTN1, SRSF1, MECOM, TXN2, CTNND2, PDE8A, RPL7,
WDR37, NCBP1, TXNDC16, KIF4A, NDUFS1, USP13, DOCK6, TMCC1, ATP5F1C, TMEM150C, MGRN1, TLK2, OTUD7B, BCAS4, ASH1L, LRP1B, ABHD12, WDFY2, JARID2, STRN3, SRMS, CCSER2, APBB2, TFDP2, SAMD4B,
KIF23, UACA, NFATC2IP, RHEB, DHCR7, TOP1, CA8, POLH, ZNF394, DDRGK1, NMD3, LRP10, DNAJC1, RPTOR, MROH1, GFRA1, AFF1, HDGFL3, POLR1A, NAALADL2, PBX3, RERE, RBM6, STIL, MYH14,
SULF2, KDM3A, CASK, ISG20, UHRF2, REV3L, SLC20A2, SPNS1, LCORL, UNK, SLC6A14, CAMK2G, H2AZ2, SUSD4, CFDP1, RPRD2, CTCF, RHOBTB3, LY6E, FOXJ3, TRPS1, NHSL1, PPHLN1, CPLANE1, DHX8,
RNF138, STAU1, TUBB, KRCC1, CD9, DCAF10, EXOC6B, DENR, TMPO, ZBTB7A, MYO1B, UBE4B, TTC17, SOS1, VAV3, PRRC2C, GNGT1, ZFP64, PRR11, DDX17, ANKRD27, TMC4, BMP7, NF1, SIAH2,
SLX4IP, NT5C2, ABCC3, DDX46, SNRNP70, CACNG4, MYH9, SMG6, SPINT2, FAU, MGAT5, CFAP161, IFI27, CBX1, CDK19, ATP5F1B, MSMB, PPP3CB, VTI1A, ANKS1B, PISD, DCAF6, PPA2, NRIP1, BRCA1,
POLA2, CAAP1, PMEPA1, MKI67, FAM120C, SPATS2L, PLEKHA7, SCAF11, ANAPC5, PPM1H, FBXO11, INPP4B, RUFY2, ACTN4, CD151, LGALS3BP, UBR2, LRIG1, CENPP, CERS6, D2HGDH, RPS11, STAG2, DPP3, UBA52,
BRK1, HERPUD2, GALK2, PHB1, CRIP2, FRYL, PIP5K1A, HS6ST3, MAPT, PI4KB, CTTNBP2NL, P4HB, TUBA1B, TNPO2, TOM1L2, CLN6, ASXL2, HNRNPA3, YBX3, GRN, CMC2, DYNC1I2, PPM1D, IDI1, FN1,
RGS17, RTN3, PPM1E, ZZZ3, DOCK1, ZNF516, CEMIP2, ATP11B, SF3B3, NEK7, SND1, DIAPH1, CHPF, TJP1, AARS1, PAFAH1B1, CENPN, FNBP1, TFRC, CCSER1, KHDC4, KMT2D, SMC4, WDR26, IFI6,
COX6A1, PSMB5, MYDGF, MYO1E, DLGAP3, ATXN7L1, LYPD6B, LPP, CDK17, COL21A1, EEF1A2, FOXN3, RPL37, AMFR, SNTB2, LTO1, BTBD7, ARMC9, MYO5C, NRDC, RC3H2, VAV2, RPS17, UNC13B, ARHGAP10,
HP1BP3, PDLIM7, SSR4, PRPF3, MRPS11, TIAM2, ALCAM, OSGIN2, WARS1, PKM, SETD3, NOP53, HCFC1, TMEM184C, BMPR1A, FGF12, IFITM3, GPRC5A, MTCH2, KLHL25, CADPS2, BBLN, TEAD1, NUCB2, ATF6B,
H2AJ, ATP2C2, U2SURP, ARID4B, TUBB4B, RPS9, CYBA, SLC2A10, CAPZA1, PTRH2, RPLP1, IQCN, SKA2, ELOVL2, NFAT5, KDM5B, BCAS3, CPA6, MRPL41, ENPP1, FAM193B, MAP3K1, BSG, SLC25A5, KLHL20,
SPRED2, CD24, VSIG10, RABEP1, ADCY1, ZNF652, MAP3K11, MAN1A1, MTCL2, MAP4K5, MED13L, RPL12, MED13, GPR137C, TTC19, CD59, MED29, TMEM127, RBL2, SLF2, ALG13, TTC9C, RPS29, SURF6, NELFCD,
GPR137, RPL28, FOXK1, TUG1, FAM13B, IGF1R, FAM168A, E2F3, CYP1B1, PTPN12, SLC1A5, PPP2R5D, DMXL2, PACS1, RALGAPA1, RB1, SLC25A25, RBM28, SOS2, MAN1A2, ABCC5, PATJ, KRT8, SECISBP2L, PLEKHB2,
POLR2L, GRHL2, VGLL4, GFPT1, NLK, SEMA4D, PNKP, MRTFB, INSIG1, ARL15, PDXK, EIF4G3, ACBD6, SLC16A6, NBEA, IPO9, GPHN, EMP2, NT5C3A, SEC61A1, GMEB1, THSD4, NRCAM, CLTC, CARMIL1,
EXOC4, NPLOC4, TMEM165, HSCB, H2BC5, NIPBL, CEP350, ESRP1, MICU1, DHTKD1, NFX1, EPHA4, APOD, PRKAR1B, UBN1, KIF1B, UBC, PSMC2, PPP2R5C, TUBD1, CNNM4, MAP3K5, GFOD2, TCF7L2, BBS9,
SMARCC1, ARID1B, CCDC159, LASP1, RSRC2, RFX7, NHERF1, MSH3, GLE1, PALB2, KDM2A, ERBB4, APRT, PPDPF, SERPINA2, ABL2, PKMYT1, CALCR, SENP5, DNAAF9, TAGLN2, PGRMC2
